Organism: Homo sapiens
Source: Enrichr library Old CMAP
Set type: genes differentially expressed after treatment with a drug or compound
Resource: http://www.broadinstitute.org/cmap/

Up-regulated or higher (100):
- AKR1C1 (aldo-keto reductase family 1 member C1)
- ANGPTL2 (angiopoietin like 2)
- AP2A2 (adaptor related protein complex 2 subunit alpha 2)
- ASAP3 (ArfGAP with SH3 domain, ankyrin repeat and PH domain 3)
- BLTP1 (bridge-like lipid transfer protein family member 1)
- BMP8A (bone morphogenetic protein 8a)
- CCL2 (C-C motif chemokine ligand 2)
- CD300C (CD300c molecule)
- CD82 (CD82 molecule)
- CDK18 (cyclin dependent kinase 18)
- CIZ1 (CDKN1A interacting zinc finger protein 1)
- CLCN7 (Cl-/H+ antiporter 7)
- CLTA (clathrin light chain A)
- CNTN5 (contactin 5)
- CORT (cortistatin)
- CRHR1 (corticotropin releasing hormone receptor 1)
- CRYBG2 (crystallin beta-gamma domain containing 2)
- CUL7 (cullin 7)
- CYTH4 (cytohesin 4)
- DAAM2 (dishevelled associated activator of morphogenesis 2)
- DHRS12 (dehydrogenase/reductase 12)
- DMP1 (dentin matrix acidic phosphoprotein 1)
- DNASE1 (deoxyribonuclease 1)
- DNASE1L3 (deoxyribonuclease 1L3)
- DOK4 (docking protein 4)
- DOP1B (DOP1 leucine zipper like protein B)
- EFNB3 (ephrin B3)
- EPN1 (epsin 1)
- ERC2-IT1 (ERC2 intronic transcript 1)
- ERCC2 (ERCC excision repair 2, TFIIH core complex helicase subunit)
- ERG28 (ergosterol biosynthesis 28 homolog)
- F3 (coagulation factor III, tissue factor)
- FGF12 (fibroblast growth factor 12)
- FKRP (fukutin related protein)
- FSHB (follicle stimulating hormone subunit beta)
- GABRB2 (gamma-aminobutyric acid type A receptor subunit beta2)
- GADD45G (growth arrest and DNA damage inducible gamma)
- GAS7 (growth arrest specific 7)
- GK (glycerol kinase)
- GLDC (glycine decarboxylase)
- GPER1 (G protein-coupled estrogen receptor 1)
- HBB (hemoglobin subunit beta)
- HCAR3 (hydroxycarboxylic acid receptor 3)
- HEG1 (heart development protein with EGF like domains 1)
- HOXA10 (homeobox A10)
- IDS (iduronate 2-sulfatase)
- IL2RB (interleukin 2 receptor subunit beta)
- INHBA (inhibin subunit beta A)
- ITGA3 (integrin subunit alpha 3)
- ITGA8 (integrin subunit alpha 8)
- ITPR2 (inositol 1,4,5-trisphosphate receptor type 2)
- KCNIP1 (potassium voltage-gated channel interacting protein 1)
- KCNK10 (potassium two pore domain channel subfamily K member 10)
- KRTAP2-4 (keratin associated protein 2-4)
- LOC100287076
- LOC91316
- MAFF (MAF bZIP transcription factor F)
- MLNR (motilin receptor)
- MYCL (MYCL proto-oncogene, bHLH transcription factor)
- MYT1 (myelin transcription factor 1)
- NAALAD2 (N-acetylated alpha-linked acidic dipeptidase 2)
- NBL1 (NBL1, DAN family BMP antagonist)
- NCF4 (neutrophil cytosolic factor 4)
- NDRG2 (NDRG family member 2)
- NR2F1 (nuclear receptor subfamily 2 group F member 1)
- NR3C1 (nuclear receptor subfamily 3 group C member 1)
- NSUN6 (NOP2/Sun RNA methyltransferase 6)
- NUP54 (nucleoporin 54)
- OR2B6 (olfactory receptor family 2 subfamily B member 6)
- OR7E24 (olfactory receptor family 7 subfamily E member 24)
- PAX2 (paired box 2)
- PCDH17 (protocadherin 17)
- PDE3B (phosphodiesterase 3B)
- PER1 (period circadian regulator 1)
- PEX6 (peroxisomal biogenesis factor 6)
- PIK3CD (phosphatidylinositol-4,5-bisphosphate 3-kinase catalytic subunit delta)
- PILRA (paired immunoglobin like type 2 receptor alpha)
- PLA2R1 (phospholipase A2 receptor 1)
- PLEKHO2 (pleckstrin homology domain containing O2)
- PSMB1 (proteasome 20S subunit beta 1)
- RFXAP (regulatory factor X associated protein)
- RUNX1T1 (RUNX1 partner transcriptional co-repressor 1)
- SAP30L-AS1 (SAP30L and GALNT10 antisense RNA 1)
- SDC2 (syndecan 2)
- SH3BP2 (SH3 domain binding protein 2)
- SHOX2 (SHOX homeobox 2)
- SPHK2 (sphingosine kinase 2)
- SSH3 (slingshot protein phosphatase 3)
- STAT4 (signal transducer and activator of transcription 4)
- SYT2 (synaptotagmin 2)
- TDRD3 (tudor domain containing 3)
- TGFB2 (transforming growth factor beta 2)
- TJAP1 (tight junction associated protein 1)
- TNXB (tenascin XB)
- TRA (T cell receptor alpha locus)
- TSPAN9 (tetraspanin 9)
- ZNF287 (zinc finger protein 287)
- ZNF507 (zinc finger protein 507)
- ZNF589 (zinc finger protein 589)
- ZNF76 (zinc finger protein 76)

Down-regulated or lower (100):
- AARSD1 (alanyl-tRNA synthetase domain containing 1)
- ACTL8 (actin like 8)
- ACTR8 (actin related protein 8)
- AFAP1 (actin filament associated protein 1)
- B3GNT4 (UDP-GlcNAc:betaGal beta-1,3-N-acetylglucosaminyltransferase 4)
- BATF (basic leucine zipper ATF-like transcription factor)
- BTBD8 (BTB domain containing 8)
- C1orf159 (chromosome 1 open reading frame 159)
- C1orf56 (chromosome 1 open reading frame 56)
- C1QTNF3 (C1q and TNF related 3)
- CAPN5 (calpain 5)
- CCDC68 (coiled-coil domain containing 68)
- CDR2 (cerebellar degeneration related protein 2)
- CLGN (calmegin)
- CRIP1 (cysteine rich protein 1)
- CYP17A1 (cytochrome P450 family 17 subfamily A member 1)
- CYP4F12 (cytochrome P450 family 4 subfamily F member 12)
- DBNDD1 (dysbindin domain containing 1)
- DCAF4 (DDB1 and CUL4 associated factor 4)
- DGKE (diacylglycerol kinase epsilon)
- DIXDC1 (DIX domain containing 1)
- DNAJC28 (DnaJ heat shock protein family (Hsp40) member C28)
- DOCK4 (dedicator of cytokinesis 4)
- DYSF (dysferlin)
- EEF2KMT (eukaryotic elongation factor 2 lysine methyltransferase)
- F2R (coagulation factor II thrombin receptor)
- FADS2 (fatty acid desaturase 2)
- FAM186A (family with sequence similarity 186 member A)
- FAM204A (family with sequence similarity 204 member A)
- FAM30A (family with sequence similarity 30 member A)
- FGD1 (FYVE, RhoGEF and PH domain containing 1)
- FLRT3 (fibronectin leucine rich transmembrane protein 3)
- FOXN2 (forkhead box N2)
- FRK (fyn related Src family tyrosine kinase)
- FRS2 (fibroblast growth factor receptor substrate 2)
- FSTL3 (follistatin like 3)
- GNG13 (G protein subunit gamma 13)
- GNG7 (G protein subunit gamma 7)
- H1-3 (H1.3 linker histone, cluster member)
- H2AC14 (H2A clustered histone 14)
- HDAC7 (histone deacetylase 7)
- HSD17B14 (hydroxysteroid 17-beta dehydrogenase 14)
- IFT140 (intraflagellar transport 140)
- IL22 (interleukin 22)
- IRF1 (interferon regulatory factor 1)
- KLC2 (kinesin light chain 2)
- KLF2 (KLF transcription factor 2)
- KLK5 (kallikrein related peptidase 5)
- LHX6 (LIM homeobox 6)
- LINC01963 (long independently transcribed non-coding RNA 1963)
- LOC80054
- LRP2 (LDL receptor related protein 2)
- MBTPS2 (membrane bound transcription factor peptidase, site 2)
- MINDY3 (MINDY lysine 48 deubiquitinase 3)
- MRPL52 (mitochondrial ribosomal protein L52)
- MTMR6 (myotubularin related protein 6)
- NOL12 (nucleolar protein 12)
- NOTCH1 (notch receptor 1)
- NPM3 (nucleophosmin/nucleoplasmin 3)
- NPY5R (neuropeptide Y receptor Y5)
- P2RY6 (pyrimidinergic receptor P2Y6)
- PEX26 (peroxisomal biogenesis factor 26)
- PGBD5 (piggyBac transposable element derived 5)
- PIP5K1C (phosphatidylinositol-4-phosphate 5-kinase type 1 gamma)
- PLCD1 (phospholipase C delta 1)
- PLEKHM2 (pleckstrin homology and RUN domain containing M2)
- PMCH (pro-melanin concentrating hormone)
- POPDC3 (popeye domain cAMP effector 3)
- PPFIA3 (PPFI scaffold protein A3)
- PRELID3A (PRELI domain containing 3A)
- PRPH (peripherin)
- PRR4 (proline rich 4)
- PTK6 (protein tyrosine kinase 6)
- RBM41 (RNA binding motif protein 41)
- RCAN3 (regulator of calcineurin 3)
- RPL10L (ribosomal protein L10 like)
- RRAGB (Ras related GTP binding B)
- RWDD3 (RWD domain containing 3)
- SCN1B (sodium voltage-gated channel beta subunit 1)
- SHARPIN (SHANK associated RH domain interactor)
- SKI (SKI proto-oncogene)
- SPINK5 (serine peptidase inhibitor Kazal type 5)
- TBC1D2 (TBC1 domain family member 2)
- TBX19 (T-box transcription factor 19)
- TENT5C (terminal nucleotidyltransferase 5C)
- TET3 (tet methylcytosine dioxygenase 3)
- THNSL1 (threonine synthase like 1)
- THRB (thyroid hormone receptor beta)
- TLR5 (toll like receptor 5)
- TMA16 (translation machinery associated 16 homolog)
- TNFSF9 (TNF superfamily member 9)
- TTLL1 (TTL family tubulin polyglutamylase complex subunit L1)
- VCPIP1 (valosin containing protein interacting protein 1)
- VPS9D1 (VPS9 domain containing 1)
- WDR82 (WD repeat domain 82)
- ZCWPW1 (zinc finger CW-type and PWWP domain containing 1)
- ZNF273 (zinc finger protein 273)
- ZNF324 (zinc finger protein 324)
- ZNF480 (zinc finger protein 480)
- ZNF696 (zinc finger protein 696)

Gene set: chloropyramine-3350
